Gene set: BRD-A25736793_everolimus_MCF7_24_h_0.37_um
Species: Homo sapiens
Database: Harmonizome dataset LINCS L1000 CMAP Signatures of Differentially Expressed Genes for Small Molecules
Set type: small molecule perturbation
Association: gene-small molecule associations by differential expression of gene following small molecule perturbation
Measurement: gene expression by L1000 assay

Increased expression (51):
IGKV4-1 SH3YL1 ZBTB18 YPEL5 OSR2 CYP4B1 ITGB5 DIPK1A P4HTM PAPSS2 CD9 GRN AMDHD2 ANK3 WNT5A SLC1A1 1060P11.3 SLC39A6 PTP4A1 RAB21 PCP4 FBN2 DNPH1 FBXO11 TRIP6
OLFM4 PXDN MXI1 BEX1 SAMD4A IER5 TTC3 MYC CDH1 QPCT PFKM CCNG2 GATA3 DDB2 SAT1 EIF1 ADCY1 SPINK2 IGHD BEX3 ERBB2 NRIP1 CXADR ST3GAL5 ADGRG6
IGFBP7

Decreased expression (47):
- IGFBP5 (insulin like growth factor binding protein 5)
- ACAA1 (acetyl-CoA acyltransferase 1)
- CLIC5 (CLIC family member 5)
- TAGLN (transgelin)
- BCAT1 (branched chain amino acid transaminase 1)
- TPM4 (tropomyosin 4)
- AKR1C2 (aldo-keto reductase family 1 member C2)
- ITM2A (integral membrane protein 2A)
- AKR1C1 (aldo-keto reductase family 1 member C1)
- MYH11 (myosin heavy chain 11)
- AUTS2 (activator of transcription and developmental regulator AUTS2)
- SERPINA1 (serpin family A member 1)
- GEM (GTP binding protein overexpressed in skeletal muscle)
- ACSL1 (acyl-CoA synthetase long chain family member 1)
- CFH (complement factor H)
- LMO4 (LIM domain only 4)
- S100A6 (S100 calcium binding protein A6)
- DHRS2 (dehydrogenase/reductase 2)
- BAG2 (BAG cochaperone 2)
- TNC (tenascin C)
- FXYD5 (FXYD domain containing ion transport regulator 5)
- SERPINE2 (serpin family E member 2)
- HMGCS1 (3-hydroxy-3-methylglutaryl-CoA synthase 1)
- CD99 (CD99 molecule (Xg blood group))
- LYZ (lysozyme)
- C7 (complement C7)
- ASNS (asparagine synthetase (glutamine-hydrolyzing))
- GABPB1 (GA binding protein transcription factor subunit beta 1)
- CCL5 (C-C motif chemokine ligand 5)
- CX3CR1 (C-X3-C motif chemokine receptor 1)
- MEIS2 (Meis homeobox 2)
- CXCL10 (C-X-C motif chemokine ligand 10)
- NFE2L2 (NFE2 like bZIP transcription factor 2)
- PEG10 (paternally expressed 10)
- COL1A2 (collagen type I alpha 2 chain)
- NR2F2 (nuclear receptor subfamily 2 group F member 2)
- PLS1 (plastin 1)
- CRIP1 (cysteine rich protein 1)
- G0S2 (G0/G1 switch 2)
- AKR1B10 (aldo-keto reductase family 1 member B10)
- ALDH3A1 (aldehyde dehydrogenase 3 family member A1)
- TCTN1 (tectonic family member 1)
- GTF2A2 (general transcription factor IIA subunit 2)
- RAD51C (RAD51 paralog C)
- GPX2 (glutathione peroxidase 2)
- HOXC6 (homeobox C6)
- NIBAN1 (niban apoptosis regulator 1)
